BRD-A64774838
Homo sapiens, Harmonizome dataset LINCS L1000 CMAP Chemical Perturbation Consensus Signatures

Set type: small molecule perturbation
Association: gene-small molecule associations by differential expression of gene following small molecule perturbation
Measurement: gene expression by L1000 assay

Increased expression (217):
ADAT1, GGA2, RPIA, MSRA, BMX, LINC01587, TCN2, TRMT2B, DEFA4, PLP2, LGMN, NRN1, ETV1, RNASE1, CAMP, CLIC2, IPO13, KPNA6, CCDC15, ANKRD49, BCO1, NDRG2, DAB2, ACSM5, DPY19L1P1,
NTRK2, MAPK10, HOXB9, BIRC5, DRC4, HSD11B2, PSD3, FAM120C, SDC2, XPNPEP3, GALNT12, ZC4H2, MIS18A, C1QB, ERCC3, SCARB2, FOLR2, SHTN1, SETMAR, PAXBP1, INPP5J, SRSF6, ADORA3, ACKR5, HAT1,
TSN, SPRING1, RNASEL, PPP1R2, SULT1A1, CEACAM7, CA8, ARMCX6, CD83, CLN8, HCCS, CACNA1H, SPARCL1, SNX13, AVPR1A, BMP8A, RHPN1-AS1, KIF15, ELSPBP1, TTI2, CBLN1, DSN1, DNAJC9, GLCE, BUB3,
NCAPH, PIK3IP1, TAAR3P, CEACAM8, ICOSLG, APMAP, ELANE, APOE, BPI, CACNB2, HOXA5, ROCK2, SUB1, MS4A3, ZNF136, MIS12, PPFIA4, CDK1, SIRPG, SMC6, C1orf54, CXCR3, PDE3B, ICA1, ADAM22,
KAZN, FCGRT, ITPR1, NOX1, ADGRL3, KCNN1, RETN, SLC17A7, NPL, ADGRA3, F3, CD209, GPD1, RNF125, ASPM, DHDDS, NGDN, KRT32, MGAT4A, PLOD2, SCIN, RFWD3, VSIG4, FERMT2, MARCHF1,
GFAP, SULT1A2, PRPS1, STMN4, LZTFL1, RAB26, C1QA, ZNF248, CIAO3, THAP1, IKBKE, REM1, SLC17A5, ZNF573, CRABP1, DENND2D, AGRP, TERF2, SGK2, SPC25, GRIN2C, TNMD, HOXA7, UBE2W, SSX2IP,
AAK1, FPR3, MS4A4A, DERL2, STK39, GAL, POLR1F, SLN, CDCA8, MS4A6A, FBP1, NEK2, PTPRO, RAB33A, SNORA21, GLUL, OLFM1, RNF186, MPL, SLC35A1, POLR2C, OTUB1, FUBP1, GABRA6, KCTD20,
NIP7, SLC26A10P, GPRC5D, NPTX1, MLX, ATAD5, OR5I1, GPHN, FGF9, TIMP2, RORC, KLHL23, LTF, MSX1, DCP1A, NOVA1, LSG1, GAGE1, ALAS1, ZP2, MTARC2, ZMYM1, RAB11A, DDR2, EIPR1,
ASB8, TSPO, PGLYRP1, DPY19L1, MRS2, PYHIN1, CERT1, FGF2, TFCP2L1, E2F6, LCAT, FGF14, GSTM3, ZKSCAN8, G3BP2, NAV2, DENND1B

Decreased expression (188):
PNOC, BCAT2, SKIC3, CAVIN3, CLDN16, PRMT2IP, HOXC13, ADGRE3, RDH8, ATP10A, RSF1, SLAMF7, LMCD1, FMNL1, RABAC1, USP32, FAM30A, KCNK15, CDC14A, SPG11, PTGER2, ENTREP2, NPR1, ADGRG1, HTR1F,
LILRA3, PLXNC1, LGALS3BP, CREB3L1, N4BP1, CCNA1, CDKN2A, PRSS1, IL15, USP25, SOX15, DUSP7, RRAS2, OSBPL10, FOSL2, TSBP1, PDGFRB, RGS20, APOBEC3A, BRDT, FOLR1, LILRA1, EXOSC1, TCHH, POMGNT1,
FHOD3, SPON1, TCP11, HSPA1A, SLC12A6, PCYOX1L, NDUFAF1, DPP4, STK4, SH3BP4, KCNAB2, OAS2, PTPRG, IRF1, FNDC3A, GUCY1A2, DHCR24, AHNAK2, CMAHP, DPEP3, SLC1A5, NECTIN3, GAB2, DEFB4A, CXCR2,
UPK3B, CDC42EP4, TMEM94, SLC16A5, ZNF350, ZFAND3, HABP4, RPAP1, MYO3A, AMACR, WIZ, HCN2, SIGMAR1, PLPPR4, SLC19A4P, DMAC2, ELF4, SRY, C21orf91, CDK5R2, ITPR2, ODF1, APEH, VCAN, AVPI1,
ITPKC, KCNMB2, TLE4, GCDH, PTGES, CA6, CRISPLD2, ATXN7, SP140, IL26, NPR2, OAS3, NLRP2, CDH6, ATG3, NELFA, CATSPERZ, OCRL, PTTG1IP, TESPA1, PLEKHF1, RORA, TECPR2, TMEM212, SLC9A7,
ADAR, DDX4, TMEM258, BAHD1, CDC42BPA, LNPEP, RDH11, GDF15, SPINT1, CNTN6, PFKM, HSPA1L, P2RX1, LRRC8D, NECTIN1, KLK3, RNF111, RPP38, CHST15, CRYGD, KLK6, MZB1, STX11, SEMA3B, CIC,
DOK4, TADA2A, HTRA2, AKR1C1, PGF, UBTD1, DUSP5, TJP2, ESRRA, ANKRD27, ACRV1, NKX6-1, STRN4, IL4, MICALL1, SLC18A1, TNFSF12, RASSF9, TLR7, ITPR3, SLC38A2, IQSEC3, CORIN, POPDC3, VPS13B,
TRIM8, CST2, VGLL3, KRT7, MUC16, ROR1, IL37, AKR1C2, SOCS7, NSD1, CSNK1G1, FRS3, BST2
